Set: Riluzole hydrochloride_SW 1271
Species: Homo sapiens
Database: Harmonizome dataset Tahoe Therapeutics Tahoe 100M Perturbation Atlas
Description: Riluzole hydrochloride perturbation in SW 1271 cell line (Tahoe Therapeutics)
Set type: drug perturbation
Association: gene-drug perturbation associations by differential expression of gene following drug perturbation
Measurement: gene expression by RNA-seq

Increased expression (100):
DST, MACF1, FNDC3B, LOC112694756, MYH9, SMAD3, ANKRD11, IGFBP3, TNIP1, PLOD2, ANGPTL4, AGAP1, AKAP12, KCNMA1, PALM2AKAP2, ZC3HAV1, HIVEP2, UACA, HMGA2, LDHA, BHLHE40, PLEC, FMNL2, MAP4K4, CEP250,
COL5A1, TMSB10, NUMA1, MPRIP, PRSS23, PMEPA1, FLNA, ACTN1, FLNB, DLGAP4, MSN, PRKCA, MYO9B, NIBAN2, ITGB4, STEAP3, SAMD4A, SLCO4A1, ANO6, LRRFIP1, MICAL2, B2M, DCBLD2, AHNAK, ATXN1,
PKM, SERPINE2, POTEF, SVIL, SPOCK1, CAPRIN2, SRRM2, ESYT2, SH3KBP1, CD44, AHNAK2, PCED1B, NCOR2, BCAR3, PODXL, TPT1, SLC38A2, JUN, ARHGEF28, EEF2, SPTAN1, ITGA3, BICD1, TIMP1, PRR16,
NAV2, NPAS2, NT5E, ZSWIM6, NONO, PYGL, LPP, FTH1, CD55, INTS6, CNOT12, IMMP2L, ASAP2, EGFR, SDC4, CMIP, SMURF2, ASPH, PAG1, HLA-B, RIGI, TRIO, DDX17, NFAT5, DDX5

Decreased expression (100):
GAPDH, TAF1D, ZNF292, RBM39, TAS2R14, ANKRD28, TOP2A, HSP90AA1, GOLGA4, TPX2, NAP1L1, MIS18BP1, SMC4, COPB1, KIAA1958, MATR3, VIM, NAMPT, DSCAM, NUP58, ANLN, GNAS, PABPC1, NUCKS1, CENPF,
HSPA5, DIAPH3, AP2B1, REV3L, ECT2, ZCCHC7, PPFIA1, OSMR, WAC, WDR45B, KIAA1328, LCORL, RPL4, POLR2A, SGO2, AP3B1, NIPBL, RAB1A, SNX14, COG5, VPS13A, JMJD1C, DNER, PAPOLA, MNAT1,
BIRC2, SRP54, TM4SF1, NPM1, PTMA, RPL23, CUL5, LRRFIP2, DEK, ANKRD12, KHDRBS1, APOLD1, NOP58, NKTR, MBD5, CKAP2, TPM4, ASXL1, SEPTIN7, MARCHF7, TBC1D5, SREK1, AHCTF1, TTK, CCDC138,
MRE11, CEP95, KMT2E, LMAN1, HMMR, PIBF1, THSD4, PRRC1, ARL6IP1, NCAPD2, NUP98, TLK1, CANX, STAT1, RAD18, HMGB1, CLINT1, ANKIB1, RPL30, SEC24A, TTC3, MED17, WDPCP, RSRC2, ATP13A3
